CPC014 MCF7 6H-BRD-K72703948-10.0
Homo sapiens, Enrichr library LINCS L1000 Chem Pert

Set type: genes differentially expressed after treatment with a drug or compound
Resource: https://clue.io/

Up-regulated or higher (4):
TCF20 AP3S2 PPP1R17 CHST5

Down-regulated or lower (9):
ABHD4 AP1M2 ARHGAP28 CA12 GRN HSPG2 NAXD NOTCH1 PLEKHH3
